# Asthma DOID-2841 human GSE43696 sample 634

Organism: Homo sapiens
Source: Enrichr library Disease Perturbations from GEO
Set type: genes differentially expressed in disease samples or models against controls
Resource: http://www.ncbi.nlm.nih.gov/geo/

Up-regulated or higher (279):
AADAC, ABCC8, ABCG5, ABLIM3, ACHE, ACTL6B, ADRA1A, ADRA2A, AFDN-DT, AKR1B10, ALDH3A1, ANGPT4, ANKRD18DP, APCS, AQP12A, ASCL2, ASTL, BCHE, BIRC7, BPIFA1, BTBD19, C16orf78, C16orf82, C16orf89, C1QA,
C5orf58, CACNG1, CALB2, CASZ1, CATSPER1, CCN5, CD34, CD5L, CDH15, CDR1, CEACAM21, CES1, CFAP97D1, CGREF1, CHAD, CHAT, CHP2, CHRM1, CHRNB2, CHRND, CIMIP2B, CLC, CLCA1, CLEC12A, CLSTN2,
CNNM1, CNTD1, CPA3, CPNE4, CRCT1, CREG2, CST11, CST9, CTAG1A, CXCL9, CYP4F11, DAAM2, DEFB123, DIRC1, DLX6, DNAJB8, ECM1, ECSCR, EEF1A2, ELFN2, ELP5, EMILIN1, ENTHD1, ENTPD8, EVC,
FADS6, FAM197Y2, FAM74A3, FAT3, FETUB, FEV, FGF11, FKBP10, FMOD, FOXF2, FRRS1L, GAPDHS, GHRH, GLYAT, GNG11, GNGT2, GPC5, GPR12, GPT, GRAPL, GRIA4, GSG1, GUCA2B, GUCY2GP, GZMH,
H19, HAPLN1, HAPLN2, HCAR1, HES5, HHIP-AS1, HIGD1B, HLA-DRB6, HMGCS2, HOTTIP, HOXB7, HOXD8, HSD17B13, HSD17B14, HTN3, HTRA3, IGHM, IL17RB, IL27, IRAG1-AS1, IRF8, ITGA10, ITLN1, KCNA1, KCNA10,
KCNAB1, KCNE4, KCNH1, KCNQ4, KIT, KRT1, KRTAP4-8, KRTAP5-8, KRTAP8-1, LCE2A, LCE3C, LEFTY1, LHFPL3, LHX6, LIN28B-AS1, LINC00892, LINC00907, LINC00977, LINC01144, LINC01587, LINC02900, LMO3, LOC100129476, LOC100131195, LOC100131943,
LOC100506634, LOC101060157, LOC284072, LOC375196, LOC401127, LRRC32, LRRTM1, LTF, LUM, LY6H, LYZL1, MAB21L2, MAL, MAOB, MAP1LC3C, MGP, MMP1, MPZ, MRAP, MS4A2, MUC5AC, MYO3A, NALCN, NHERF2, NKX6-2,
NLGN1, NOS2, NPNT, NRXN2, OLAH, OR10A5, OR1Q1, OR52K3P, OR6K2, P2RY12, P4HA3, PANK1, PATE1, PCAT4, PCDHB6, PDE1B, PEBP4, PIK3C2G, PLCXD2, PLEKHH1, PLPPR4, POSTN, PPP1R1A, PPP1R1B, PRB1,
PRB2, PRB3, PRB4, PRKCB, PROS1, PRPH2, PRR4, PRSS21, PRSS36, PRSS57, PYY2, RENBP, RGS13, RGS7BP, RHEX, RNU12, ROR2, ROS1, RPE65, RPL13AP17, S100A5, SAMD10, SCGB1D1, SCN1A, SCRT2,
SCUBE1, SEC14L3, SERPINB7, SERPINE3, SFTPA1, SH3GL3, SHOX, SIGLEC12, SIGLEC15, SIGLEC8, SILC1, SLC18A2, SLC2A6, SLC36A3, SLC39A12, SLC6A13, SLC9A3, SLURP1, SPANXA2-OT1, SPATA22, SPATA31C2, SPESP1, SRARP, ST6GALNAC5, SULT2B1,
SYT3, TAS2R7, TBX2, TFF3, TGFB1I1, TMC3, TMEM100, TMEM150C, TMEM200C, TMEM213, TMEM52B, TNNT1, TPSAB1, TPSD1, TRGV7, TRH, TRIM63, TRPM5, TSHR, UCP1, UGT2A1, UGT2B10, UTS2, VHRT, VLDLR-AS1,
WFDC1, ZMAT4, ZNF295-AS1, ZNF385B

Down-regulated or lower (321):
LYG1, GPCPD1, LOC100507053, ACTN2, MVB12B, ZNF831, MIA, RHOXF1, TPTE2P3, LOC285389, KCNK13, LAMA2, TBC1D30, TMEM190, NSG2, SNAP25, FAM9A, GJA4, LINC00226, ADAM18, TMEM14EP, OR1L4, CIMAP1C, LZTS1, CARD11,
LOC100286922, TRIB1, NANOG, CENPM, TRIM31, KRTAP3-2, UBE2Q2P16, FTCDNL1, FAM194C, CCL20, LINC00597, SPIC, P2RX5, PHLDA2, FST, NMBR, ASAP1-IT1, ADAMTS8, RND1, LOC399900, JUN, IER3, SPINK6, SSUH2, LINC00342,
CD55, XAGE3, FCGBP, NFKBIZ, ZNRF4, KLF6, RNF182, CSF3, ZFP36, CNDP1, SPPL2C, DSC3, SST, PGBD1, TPTE2P6, GATD1-DT, IL11, ZC4H2, LOC100130357, VNN1, PRSS38, PMCH, DUSP1, ASAP1-IT2, GDF15,
TDRD9, TTR, TFPI, LINC00479, MEF2C, CDKN3, RASD1, ADAM8, SPC25, NR4A1, SIGLEC11, ITIH4, PCSK9, ANLN, TG, FLJ31715, CLEC1A, SOD2, APOBEC3A, CALML5, PAXBP1-AS1, CCL3, MTNR1A, FLJ42393, DDIT4L,
SORCS2, GRIP1, KRT6B, CENPE, LOC645195, EGR1, HERC2P7, EGR3, EMP1, ZC3H12A, CKM, COL4A4, TCIM, SLC46A2, SAA3P, NR4A3, PLEKHG2, CLEC4F, MMP9, SKA3, GUCY1B2, KDM6B, FN1, LINC01410, LOC100131289,
SOCS3, ACSM1, LOC100506699, IQCF5-AS1, IL6, LDHC, FRMPD1, C8orf48, RRN3P2, KRT6C, ZNF663P, ZNF503-AS1, SPMIP3, LOC729737, SLC28A2, LMNTD1, POU2F2, CXCL3, CLEC18A, LIPE-AS1, LOC100130078, LYLDT1, TRIM45, NCAPG, DGKG,
KCNAB3, TMED6, IER2, GTSE1, AGPAT4-IT1, MSX2P1, LOC114224, FAM238B, PYGL, M1AP, ZNF282, FGF21, UNC5B, TOP2A, CXCL2, C2orf92, HSD17B3, CYP3A7, KCNN4, ATF3, SLC26A4, FAM182A, FOSB, LINC01206, CT45A5,
VEGFD, BCL3, LOC650226, GJB2, TLR8-AS1, LIMS3, IFNE, CES1P1, AREG, LOC440934, SAA4, RIPPLY3, TMEM88, LINC00926, NR4A2, NEAT1, LOC100506123, NKAIN2, FA2H, CILP, SPATA9, KRT40, DYNC1I1, JUNB, DLEC1,
LOC100128239, PMAIP1, JAKMIP1, SPP1, CRLF1, DUXAP9, CYP4Z1, DUSP5, SPAG8, TMPRSS5, SRGN, SPP2, MICOS10P1, LOC100130741, STRC, CCL18, MMP12, TP53TG3, GRK1, PRRX2, OR2A25, DUSP2, RHBG, PRSS50, GCNT3,
SFTPA2, C4BPB, KLF8, RYR3, STARD13-AS, XAGE-4, C10orf62, TNFAIP2, LKAAEAR1, CCN1, TNFRSF17, SLC5A11, SLC18A1, MIR23AHG, PLK5, PP12708, FOS, SRY, KRTAP13-1, C8ORF60, SDHAP2, SAA2, LOC100130193, MS4A1, C5orf52,
GUSBP3, GARIN1B, DNLZ, PLEKHA4, FMR1NB, NCOA7, FAM106A, FAM238A, CLCA3P, PILRB, UVSSA, NID2, LRP2, CHIT1, RGPD1, EDN1, GP5, ADM, GHRLOS, MS4A14, LSMEM1, CAPN9, SMG1P5, DKFZP586B0319, BLK,
OCA2, DAPK2, RNF150, UGT1A8, C1QL2, DPF3, RSKR, MAFF, CXCR4, LINC00208, PTGS2, ARSK, MUC13, CPXCR1, LOC57399, EDN2, LOC100133130, RIC8B, EGR2, PGLYRP1, GRIA1, CASR, SCOC-AS1, GC, SH3TC2,
UPK1A, CYP4Z2P, ZSCAN12, CXCL8, NFASC, CEP55, KCNJ8, LOC100506175, AGBL4, LINC00319, ADRA1B, IL12RB2, CYP3A4, ZNF311, ADGRG7, USH1C, PLAT, ACTA1, SERPINC1, MST1P2, TEKTIP1

Study: GSE43696
